Organism: Homo sapiens
Source: Harmonizome dataset LINCS L1000 CMAP Signatures of Differentially Expressed Genes for Small Molecules
Set type: small molecule perturbation
Association: gene-small molecule associations by differential expression of gene following small molecule perturbation
Measurement: gene expression by L1000 assay

Increased expression (85):
- 1060P11.3
- ABCF1 (ATP binding cassette subfamily F member 1)
- ACOT13 (acyl-CoA thioesterase 13)
- ADAMDEC1 (ADAM like decysin 1)
- ADIRF (adipogenesis regulatory factor)
- AKAP13 (A-kinase anchoring protein 13)
- ALDOB (aldolase, fructose-bisphosphate B)
- ANPEP (alanyl aminopeptidase, membrane)
- ARG2 (arginase 2)
- BASP1 (brain abundant membrane attached signal protein 1)
- BID (BH3 interacting domain death agonist)
- BLNK (B cell linker)
- CAMK2N1 (calcium/calmodulin dependent protein kinase II inhibitor 1)
- CCN2 (cellular communication network factor 2)
- CD40 (CD40 molecule)
- CD55 (CD55 molecule (Cromer blood group))
- CD9 (CD9 molecule)
- CDC50B (cell division cycle 50 P4-ATPase accessory subunit B)
- CLDN8 (claudin 8)
- CRELD2 (CRELD disulfide isomerase 2)
- CTBP2 (C-terminal binding protein 2)
- CTNND1 (catenin delta 1)
- CYTIP (cytohesin 1 interacting protein)
- DAXX (death domain associated protein)
- EHF (ETS homologous factor)
- EZR (ezrin)
- FBXL12 (F-box and leucine rich repeat protein 12)
- FCGBP (Fc gamma binding protein)
- FGFR2 (fibroblast growth factor receptor 2)
- FTH1 (ferritin heavy chain 1)
- FZD1 (frizzled class receptor 1)
- GATA6 (GATA binding protein 6)
- GJA1 (gap junction protein alpha 1)
- H1-2 (H1.2 linker histone, cluster member)
- H2AC6 (H2A clustered histone 6)
- H2AC8 (H2A clustered histone 8)
- H2BC21 (H2B clustered histone 21)
- H2BC5 (H2B clustered histone 5)
- H4C11 (H4 clustered histone 11)
- HAT1 (histone acetyltransferase 1)
- HBB (hemoglobin subunit beta)
- HSD11B2 (hydroxysteroid 11-beta dehydrogenase 2)
- HSPA4 (heat shock protein family A (Hsp70) member 4)
- IGHM (immunoglobulin heavy constant mu)
- MAFF (MAF bZIP transcription factor F)
- MAP7 (microtubule associated protein 7)
- MSLN (mesothelin)
- MTSS1 (MTSS I-BAR domain containing 1)
- NEBL (nebulette)
- NR4A3 (nuclear receptor subfamily 4 group A member 3)
- NVL (nuclear VCP like)
- PCK2 (phosphoenolpyruvate carboxykinase 2, mitochondrial)
- PDE8B (phosphodiesterase 8B)
- PIK3CA (phosphatidylinositol-4,5-bisphosphate 3-kinase catalytic subunit alpha)
- PLA2G4A (phospholipase A2 group IVA)
- PLPP3 (phospholipid phosphatase 3)
- PON3 (paraoxonase 3)
- PPBP (pro-platelet basic protein)
- PRKACB (protein kinase cAMP-activated catalytic subunit beta)
- PSPH (phosphoserine phosphatase)
- PTGS1 (prostaglandin-endoperoxide synthase 1)
- PTPRK (protein tyrosine phosphatase receptor type K)
- RAB4A (RAB4A, member RAS oncogene family)
- RAI14 (retinoic acid induced 14)
- RFTN1 (raftlin, lipid raft linker 1)
- RGCC (regulator of cell cycle)
- RGS5 (regulator of G protein signaling 5)
- RNASE6 (ribonuclease A family member 6)
- RPS6KA2 (ribosomal protein S6 kinase A2)
- SAMSN1 (SAM domain, SH3 domain and nuclear localization signals 1)
- SCUBE2 (signal peptide, CUB domain and EGF like domain containing 2)
- SDC2 (syndecan 2)
- SMARCA1 (SNF2 related chromatin remodeling ATPase 1)
- SOCS2 (suppressor of cytokine signaling 2)
- SRGN (serglycin)
- STON1 (stonin 1)
- SUPV3L1 (Suv3 like RNA helicase)
- TESK1 (testis associated actin remodelling kinase 1)
- THBS1 (thrombospondin 1)
- TMEM158 (transmembrane protein 158)
- TNNT1 (troponin T1, slow skeletal type)
- TRAP1 (TNF receptor associated protein 1)
- UBE2J1 (ubiquitin conjugating enzyme E2 J1)
- VEGFA (vascular endothelial growth factor A)
- ZNF331 (zinc finger protein 331)

Decreased expression (40):
PAK1 ALDH1A1 BST2 TGFBI CFI DHRS2 DDX3Y AREG RPL38 PLS3 RPL37A VCAN RPS4Y1 FABP5 SKIC8 PLAC8 RPS11 ACACB TNC HOXC6 EIF1AY OAT MED1 PIK3R1 TUBB2B
QDPR GOLGA8A TNFAIP2 CXCL8 FUS ANXA7 NUDCD3 PROM1 LEF1 HP SELL TFF3 SRSF5 GOLGA8B ITM2A

Set: BRD-K63945320_DIHYDROSAMIDIN_HCC515_24.0_h_10.0_um
